Gene set: AE-05-GR23_0.1uM
Species: Homo sapiens
Database: Harmonizome dataset NIBR DRUG-seq U2OS MoA Box Gene Expression Profiles
Description: Dose=0.1uM, Gnf-5, Inhibitors of Signal Transduction Pathways;Bcr-Abl Kinase Inhibitors targeting ABL1, BCR, ABL2 (Novartis, 44129660)
Link: https://pubchem.ncbi.nlm.nih.gov/compound/44129660
Set type: drug perturbation
Association: gene-drug perturbation associations by differential expression of gene following drug perturbation
Measurement: gene expression by RNA-seq

Increased expression (3):
- FBXW5 (F-box and WD repeat domain containing 5)
- WDR46 (WD repeat domain 46)
- HMGA1 (high mobility group AT-hook 1)

Decreased expression (12):
SRR, BUB1B, RAN, RHOA, AARD, PPM1D, RPS6KB1, TULP4, TPM1, TPD52L1, ADRA1B, PDCD6IP
